Set: Glo1 OE mouse GSE36819 sample 1438
Species: Mus musculus
Database: Enrichr library Gene Perturbations from GEO
Study: GSE36819
Set type: genes differentially expressed after knockdown, knockout, mutation or overexpression of the named gene
Resource: http://www.ncbi.nlm.nih.gov/geo/

Up-regulated or higher (260):
Nppa Rnf225 Prdx6b Hamp2 Snora44 Ms4a15 Bambi Dcn Cibar2 Tlr8 Or51s1 Erdr1x Snord15b Sp140l2 Olfr100 Rnu2-10 Cldn5 Rfc5 Tnk2os Cnpy1 Art5 Kbtbd6 Gh Styxl2 Krtap5-2
Pilrb2 Spo11 Nxph4 Or4b1c Akr1c6 Krtap10-10 Eif1ad15 Prokr2 Cyp2c66 Gcm1 Adamts19 Gm20815 Eif1ad7 Or52s1b Defb34 Th Lrrc30 Csprs Arhgef33 Grm4 Snord49b Tas2r134 Timcc Actc1 S100a5
Rny3 Syt6 Rpl10l Sec31b Or2aj4 Dcpp3 Hoxa5 Gm14812 Ifitm3 Calb2 Or8u8 Vpreb1a Hs3st3a1 Enthd1 Lelp1 Eomes Klk7 F2rl3 Or10ad1c D030028M11Rik Dach2 Angptl7 Omp Dlx2 Rprl3
A2m Gm10398 Dcpp1 Hoxd4 Gpr141 Sp7 Or6k2 Tektl1 Or6b13 Tgtp1 Fgf16 Gm20806 Kcnj13 Or6k4 Ptpro Frmd7 Catsperz Gnas Ide Rbm3os Shisa3 Vmn1r111 Ppp1r17 Tshz1 Calr4
Fetub Orm3 Rny1 Gng4 Nudt10 Cyp2g1 Akr1c18 Ppp2r3c Myo16 Styk1 Zfp521 Inpp5j Pcp2 Cbln1 Lgr5 Ndufb5 Gpr152 Glo1 Svs3b Ift70a2 Cdhr1 Zfp709 Fabp7 Or52e8b Or2c1
Olfr908 Otol1 Mela Mid1 Hlx Tomt Wfdc5 Dlx1 Gabra6 Or10g1 Cidea Snora74a Klhl34 Cd7 H2ac6 Gm20809 Or52l1 Slc22a7 Cbln3 Nrep Lypd2 Serpina3n G530011O06Rik Dbil5 Cdkn1a
Ccdc9b Armh4 4930449I24Rik Pou2af1 Klc2 Gm10644 Sp8 Or5g29 Gm20865 Vmn1r202 AA987161 Neurod1 Tuba3a Pbx3 Gm1549 Pcbp3 Kcnj5 Tuba8 Frzb Mybpc1 Ndnf Cyp2a5 Cyp11a1 Scgn Gm20854
Stoml3 Krtap26-1 Cblc C1galt1 Insyn2b Tgif2 Ly6f Slc51b Cep76 Rnu5g Mlph Dao Cpb2 Cpb1 Slc52a3 Dok1 C1ra Zfp51 Ifit3b Rdh7 Hoxb5 Lrrc55 Or12d12 Gm5901 Ca8 B930036N10Rik
Sly Snorc Hoxc5 Or2a5 Or4a27 Gdpd4 Aass Prl Or10ak8 Mir130a Or10v9 Pla2g2c Chrna9 Meis1 Il16 Oasl2 Egf Ca3 Or2ak5 Snora34 Btbd9 Or51h5 Or6c8 Zic2 Rprl2
Hand2 Islr BC030870 Csdc2 Npffr2 Vipr2 Krtap4-26 Zic1 Rtp4 Sprr2e Sp140 En2 2300002M23Rik Lpin3 Or2y7 Cpa6 Foxi3 AY036118 Meis2 Ssty2 Vmn1r210 Tbx21 Myoz1 Doc2g Tcl1b3
Fat2 Scgb1c1 Lgr6 Prss3 Ifit1 H2-T3 Ppm1j Cpne4 Zfp456

Down-regulated or lower (340):
Mir222, Zbtb5, Thsd7a, Or2ag18, Rgs9, Gdap10, Phtf1os, Mir708, Vmn2r1, Zkscan16, Atad5, Adora2a, Mir216a, Gml, Mir411, Or11g2, Retnlg, Fancm, Cypt2, Or2d2b, Tmem150a, Rian, Arc, Kcnk9, Mir151,
Rad9b, Coxfa4, Zfp947, Ifit1bl2, Spink8, Mir680-2, Fahd1, Hfm1, Or9m1b, Or4c125, Or7g29, Nexn, Amy1, Mir325, Mir490, Eqtn, Haus6, Btg2, Nmi, Rbm48, Scn3a, Erich3, Ctsk, Pla2g4e, Ciart,
Saxo2, Shcbp1l, Or2l13, Gcfc2, Mir30c-2, 4930466F19Rik, H2bc22, Gm10754, D130050E23Rik, Ngp, Mir370, Pnet-ps, Ccdc82, Or10ak14, Mir487b, Gm10048, Bex4, Cntrl, Ccdc138, Or2y1, Plag1, Mir329, Klk5, Tmsb15a, 6330407A03Rik,
Xlr4c, Zdhhc15, Rbm4, Ahsp, Dus4l, BC031361, Dipk2b, Acaa1b, Cstad, C030005K15Rik, F630048H11Rik, Foxp2, Zfp354a, Mir323, Mir350, Rgs13, Gm9927, Gm6937, Ppbp, 5930403N24Rik, Pcdhb20, Slc38a6, Cfap210, Tent5c, St6galnac1,
A330023F24Rik, Slc25a37, H3c15, Sinhcaf, Or11g27, Mir384, A230006K03Rik, Lncpint, Or14a257, Cd200l1, Tmem273, Il1r1, Mir30b, Trim30e-ps1, Tmem106b, Nudcd2, Zfp617, Smim30, A530021J07Rik, Hhex, Zbtb10, Mir488, Or5k1b, Or4k50, Mir381,
LOC100038422, Alas2, Mir421, Gadd45b, Prlr, Apool, Pcdhb11, Zfp58, Senp8, Ccdc174, Mir543, Fmo2, E330037G11Rik, Pclaf, Adam1a, Mplkip, Myo1b, Hba-a1, Mir505, Rrs1, Gpr6, Pisd-ps3, Spa17, Crisp1, Mospd1,
Dsel, Zfp810, Kcnj14, Armcx5, F830001A07Rik, Gpr85, Zfp326, Scn4b, Phxr4, D230041D01Rik, Zfp600, Ccn1, Pcdhb9, Fibp, Lsm5, Etnppl, Gm16498, Loricrin, AY702103, Dnaaf11, Tasl, Defb5, BC051142, D130062J21Rik, Mir701,
1700086D15Rik, Tbrg3, 9530091C08Rik, Casp12, Snord14d, Hbb-b1, Ccdc121rt2, Or10al4, Xkrx, Isl1, Mir302c, Nscme3l, Chil3, Dnm3os, Fam228b, Or5p56, Or51q1c, Stpg2, Ido1, Mir376a, Gypa, Krcc1, Snord95, Slc35e3, Gm5142,
Mirlet7c-1, Slc27a3, 1700019A02Rik, Mir29b-2, Zup1, Mir491, Nxph1, Mir154, Or1j15, Mir99a, Nxpe5, Krtap12-23, Mir218-1, 2310067E19Rik, Srsf5, Krabd5, 9530009G21Rik, Mir485, Cirbp, S100a8, Mir379, D7Ertd443e, Mir137, Isg20, Fos,
Tmem168, Mir376b, Vgll1, Jade3, 1110006O24Rik, Vmn2r84, Fhl5, Ccdc8, Ctdspl, Rbbp8, Pofut4, Cxcr2, Vmn1r58, Il2rg, Triap1, Zar1l, Krtdap, Cd55b, Dusp1, Or2y1c, Platr25, Gpr21, Helq, Enkur, Or10d4b,
Gm20274, Or5ac16, Samtor, Cela3a, Mir186, Cyp2ab1, Pcdhb12, 2410024N13Rik, Mir495, Mir344, Nemp1, Uggt2, S100a9, Mir136, Mir541, A730045E13Rik, Npas4, Klrb1c, Mir99ahg, Zfp69, AI747448, GM10850, Mir128-2, Mir668, B330016D10Rik,
Snord85, Mir380, Snhg16, Trmt11, Mageb16-ps1, Mir127, AF357355, Mir128-1, 3830408C21Rik, Mir409, Wdr93, Snord37, Mir433, Mir181b-1, 9430025C20Rik, Brca2, Phf14, Ccdc112, A130014H13Rik, Leng8, Mir300, Gm13629, Mypn, Lcn2, Or5p50,
B230325K18Rik, Or2h1b, Bbof1, 7120432I05Rik, Mir135a-2, Prkn, Xlr3b, 1700071K01Rik, Gm9911, Or51a25, Mir369, Cd46, Rab26, Or2ag20, Noazfp, Mir665, Snord14e, Zfp975, Or6c203, Hbb-bt, Lyzl1, Mfap1b, Filip1, Zfp459, Slc4a1,
5830417I10Rik, Rbm12b2, Mir690, 4933405O20Rik, Mir340, Casp6, Arv1, Or14j6, LOC100505155, Mir181a-1, 9330155M09Rik, Clec4a4, Adck1, Mir30e, H2al2b
